ARID3A (DataSet_02_193)
Homo sapiens, KnockTF

Method: differential expression after knockdown or knockout of a transcription factor or cofactor; direction is not given

Most changed genes, in the source's order (500):
DGKI, TG, CDH1, ABCA9, SLA, XAF1, SMO, PLS3, GRAMD2A, ROBO1, CCDC40, PGM5, LAMA3, CALD1, PLCXD2, PLEKHG3, KCNN3, UBASH3B, PCDHGC3, LOXL1, ERG, SLIT3, GCNT3, ARHGEF10L, LRFN5,
ZNF556, ITGA11, SEMA5B, GRIN1, MAGED4, OTOF, ENTREP2, MUC6, TSHZ3, ENAM, ANKAR, ADCY2, DPYSL3, GRHL3, OSM, XDH, IRGM, SLC26A8, SAG, MDFIC, KCND2, TM6SF2, TUBA3E, DOCK5, TIMP2,
SNCB, NOD2, PAPPA2, SLC13A5, GRIP2, RNF125, CARMIL3, RIPK3, NMNAT2, SNORA40, LAMA2, REPS2, PMEPA1, RAG2, LTF, ALDH7A1, TRPM8, ZNF568, ACAN, SOX7, ATAD3C, DNAH7, CNGA1, CTSW, LYPD5,
FMN1, TMEM229B, CD200R1, SLC4A9, KCNV2, TMEM184A, TSHZ2, DPYS, CNTNAP2, ADAP2, RFPL1, CXADR, ST8SIA2, LIPE, KCNK2, ANKRD35, HEPHL1, PRSS22, C1orf21, SLC30A2, ZBTB20, TEX12, KLKB1, KRT222, TTC39C,
APOC4, PDZD4, GAGE12J, GFPT2, CCDC87, GPX1, DRGX, KCNS1, KMO, SCN4B, TNFSF12-TNFSF13, KLF8, ELAVL3, PI16, KNDC1, CHI3L2, MEG8, TFAP2B, GALNT3, MMEL1, LCN12, KLK10, PLXDC1, TMPRSS2, PROX1,
SIGLEC14, KIRREL3, RASSF6, PPP4R4, TAS2R41, USHBP1, ZNF682, NRN1, IRF5, BACE2, RNF144B, TULP1, MB, SOX10, EGFL6, VCAN, COL5A1, CCDC122, KCNH8, ASB5, SH3BP4, TTLL10, NPY1R, TGM5, NKX3-1,
B3GNT3, TEKT3, MARVELD2, ARSI, UPK3B, CYP46A1, DGCR5, CCN5, ADAMTSL1, ZC3H11D, RTL1, RAMP1, CLEC3B, SPATA12, C10orf105, ATP8B5P, RAPSN, WNT16, CD79A, C1QL1, ABCA10, PLSCR2, IGDCC3, CRIP1, PRKCG,
MARVELD3, DISC1, COL4A6, H1-0, RASSF2, RTN4RL1, FRY, RASAL1, SLC26A9, COL17A1, VIPR1, FAM50B, SSTR3, ASPDH, MYBPC2, VEGFD, MFNG, FABP5P3, TRIM72, PDE6A, TDRD6, CATSPER4, CAPN11, KCNJ15, FBXO16,
SLC25A27, MMP10, ADAMTS16, GREM2, IDO2, PXT1, CALHM1, HRH1, AMN, SELENOV, PRSS1, TRIML2, HOXD8, TEX13A, SERPIND1, RASAL3, IQSEC3, PNLDC1, TLX2, DPYSL5, RBFOX3, SYT15, CYTL1, CLEC4C, MAGEA11,
ST8SIA5, DKK3, VWF, RIPOR2, CELA1, COL8A1, PTGER4, LRRC15, SLC9A4, PEG3, IGF2, STX19, SOX13, CELSR1, SFTPB, STAB2, ALOXE3, TEKTIP1, LRRC2, KLRC4, RPL13AP20, NAALADL2, RGMB, HTR4, MCHR1,
TRAF3IP3, COL21A1, ANGPTL1, PRUNE2, ENTPD8, CDHR3, ZBTB16, FOXI1, SDK2, NUP210L, ABCA4, FBXW10B, GALNTL5, MDH1B, SIGLEC15, DUSP2, PCDHGA11, CDK5R2, IL2RA, CFAP65, ARHGAP44, TMEM232, TMEM163, FBLN2, LILRA6,
HSD11B1, SIK1, OR2A20P, HSBP1L1, HTR2B, IL12RB1, HOXC11, FCN3, ANKRD44, LOX, POPDC2, TMEFF1, TNFRSF18, ACSM2B, ASB2, DDAH1, CD2, POU2F3, DMRTB1, DOCK10, ZNF483, SLC5A1, GNLY, PLA2G4A, RAX2,
SPMIP5, CAV1, ITGAL, GJA3, PRSS36, SPAG17, H3-4, LILRB3, LAIR1, FAIM2, FREY1, ITGA6, GAS7, OLFM1, FAM124A, TNFRSF10D, ABRA, SPACA4, CYP8B1, S100A7A, PSG4, HP, GOLGA6L6, MYT1, MYH6,
SUSD2, DLGAP3, DISP3, CLEC4M, ITPKB, ABCA1, CPA4, CGNL1, RUNDC3A, CDHR2, SLC16A6, CPE, CD274, PYY2, MYO1H, KLHDC1, ARHGAP10, SGMS2, GBP1, BMP7, CASC2, SPMAP2, IL3, CCDC85A, B3GNT6,
TNF, FBN3, SAMD5, RRAGD, CYS1, GDPD4, SPACA3, ANKRD6, ARHGAP40, KRT27, FCER1G, ABCC6P1, MYO3A, MDGA2, TEKT5, TMC1, NKPD1, KCNMB4, KLK6, SEMA3E, ZNF80, ADAMTS7, TGFB2, PLA2G2D, THSD1,
TMPRSS3, ZNF709, NRP1, NECTIN1, ACTN2, KLHL35, ARSL, GNGT1, NEU4, SYS1-DBNDD2, CDHR5, MRO, RUNX3, NACA4P, CCNJL, STK32A, GPR132, MASP1, OR2B2, NPHP1, C2CD4C, MCOLN3, CACNG8, PTX3, ADRA2B,
ZNF488, NRP2, PRR15L, SPEM2, ZNF853, GABRG2, TRPV5, ITGA2, GAPDHS, COL3A1, NPFF, SLC38A3, LRRC24, FAM106A, MYO1A, MLLT3, CC2D2B, LY6G6C, ADAMTS20, SEPTIN4, MSMB, LRGUK, HSD17B2, FAM138D, IGSF22,
HMX2, HLF, TIMP4, NKAIN1, MGAT5B, GIMAP6, FRZB, DTX3, ADAMTS17, SLC4A11, BST1, TREH, A1CF, ADIPOQ, RNF222, SH2D4B, HRG, UGT1A6, ATP5F1EP2, DQX1, PMFBP1, GNG3, PRICKLE1, WDR38, SLA2,
TREML4, SV2A, RAB19, MZB1, HMCN1, SDC2, LILRA4, TM4SF1, LPAR6, ME3, HIPK4, ARHGEF5, DAAM2, LOC100129935, LRRC8C-DT, FRMD3, EPO, PARP15, FRMD1, AKR1B10, UPK1A, VSNL1, BTNL3, KLK15, CD3E,
IL5RA, FAM170B, GSTM1, KRT78, KIF19, BEST4, NOX5, CCDC70, MAB21L4, JPH4, DCN, ENAH, CPB2, DUSP15, LINC01816, FITM1, RNASE6, HEG1, CCDC149, PALLD, ALS2CL, MYOF, ALDH1L1, SCARNA13, SNORA84
